Organism: Homo sapiens
Source: Enrichr library LINCS L1000 Chem Pert
Set type: genes differentially expressed after treatment with a drug or compound
Resource: https://clue.io/

Up-regulated or higher (82):
IFI6, DBI, MEGF9, SLC4A4, LIMCH1, KLHDC2, KDM5D, NMRK1, FLRT3, CEBPA, TXNIP, NRIP3, DECR1, ACSM3, DENND2D, SESN1, CX3CR1, CDK14, PDCD4, FADS1, AKR1C1, GSTA4, GLUL, DHRS7, YPEL5,
ITGAM, ZNF586, AMACR, HSDL2, RABGAP1L, PLPP3, HMGCS1, ID2, ACSL1, CYB5A, HP, PYCARD, TBC1D9, CHI3L2, HMGN3, PDZK1, HECA, TMT1A, SLC39A8, GPM6B, CHL1, SH3BGRL, APOC1, AKR1C2, HMGCS2,
COBL, ALDH6A1, NUPR1, NFIL3, SCD, PECR, CPS1, PBLD, GM2A, CYP51A1, MINDY1, CYTH1, FGFR3, DEFB1, C5, ACSF2, TRIP6, BEX3, FAM13A, CAT, ACAT2, FOLR1, HCP5, HMOX1, MSMO1,
HSD17B4, MYO10, CAST, GDPD5, CCDC92, ZNF91, SPINK1

Down-regulated or lower (123):
DUSP2, LAMP5, PEA15, ACTN1, SLCO4A1, PXDN, MCAM, TSPAN4, BMP4, SPARC, NOP16, TNFRSF12A, LCN2, RGCC, RGS5, PROM1, RBPMS, SPTBN1, TRIB3, EEF1E1, MAK16, COL4A2, CCN1, JAG1, ATP1B1,
CD93, COL3A1, KRT18, RCC1, TIMP3, XIST, AKAP12, PEG3, COL1A1, CEMIP2, EPHA2, TGFBR2, MGP, ANXA3, RRS1, GABRP, FAM3C, GNAS, DUSP6, ALDH1A3, CLDN7, PTGER2, TNC, CCDC86, CEMIP,
CCN2, AEBP1, GLRX, RAD23B, PHLDA1, TM4SF1, PNO1, IGFBP7, TIMP1, EIF1AX, CXCL10, CXCL8, ITM2A, DDX21, ITGB5, SPRY1, GEM, PHLDA2, SERPINB2, ANXA1, LAMB1, GUCY1A1, SLC16A3, NME1, FHL2,
ASPN, EPCAM, COL4A1, INPP1, DKK1, TGFBI, MMP9, NT5E, AREG, FRY, KRT8, ADM, VTCN1, TCF4, FOSL1, SOX9, NOP56, MSLN, BID, IER3, BAZ1A, HES1, C1QBP, ENO2, THBS1,
KRT19, RPIA, HMGA1, MET, PFKP, CALD1, COL6A3, SERPINE1, RRM2, CXCR4, CD200, IL33R, KRT23, ODC1, SQOR, THBS2, EMP1, NR2F2, MYC, ICAM1, SCG2, SOX4, FAT1

Set: LJP006 HEPG2 24H-selumetinib-10
